Gene set: BRD-K36740062_GSK-1070916_MCF7_24_h_0.04_um
Species: Homo sapiens
Database: Harmonizome dataset LINCS L1000 CMAP Signatures of Differentially Expressed Genes for Small Molecules
Set type: small molecule perturbation
Association: gene-small molecule associations by differential expression of gene following small molecule perturbation
Measurement: gene expression by L1000 assay

Increased expression (63):
- P4HTM (prolyl 4-hydroxylase, transmembrane)
- GADD45A (growth arrest and DNA damage inducible alpha)
- PHLDA2 (pleckstrin homology like domain family A member 2)
- QPCT (glutaminyl-peptide cyclotransferase)
- RND3 (Rho family GTPase 3)
- CD9 (CD9 molecule)
- WDR45 (WD repeat domain 45)
- AREG (amphiregulin)
- TPM2 (tropomyosin 2)
- TNNT1 (troponin T1, slow skeletal type)
- TM4SF1 (transmembrane 4 L six family member 1)
- NAV2 (neuron navigator 2)
- LUM (lumican)
- DNAJB6 (DnaJ heat shock protein family (Hsp40) member B6)
- WASF3 (WASP family member 3)
- GMPR (guanosine monophosphate reductase)
- SCGB2A1 (secretoglobin family 2A member 1)
- CRELD2 (CRELD disulfide isomerase 2)
- CAST (calpastatin)
- PPOX (protoporphyrinogen oxidase)
- APOD (apolipoprotein D)
- S100A14 (S100 calcium binding protein A14)
- H2AC6 (H2A clustered histone 6)
- TACSTD2 (tumor associated calcium signal transducer 2)
- BEX1 (brain expressed X-linked 1)
- LGALS4 (galectin 4)
- CD44 (CD44 molecule (IN blood group))
- IRS1 (insulin receptor substrate 1)
- CDKN1A (cyclin dependent kinase inhibitor 1A)
- MME (membrane metalloendopeptidase)
- CHGB (chromogranin B)
- PALLD (palladin, cytoskeletal associated protein)
- DDIT4 (DNA damage inducible transcript 4)
- VDAC1 (voltage dependent anion channel 1)
- MAFF (MAF bZIP transcription factor F)
- H2BC12 (H2B clustered histone 12)
- TRD (T cell receptor delta locus)
- PRKCQ (protein kinase C theta)
- ZBTB18 (zinc finger and BTB domain containing 18)
- DDB2 (damage specific DNA binding protein 2)
- GDF15 (growth differentiation factor 15)
- SGK1 (serum/glucocorticoid regulated kinase 1)
- MVP (major vault protein)
- FXYD3 (FXYD domain containing ion transport regulator 3)
- ABAT (4-aminobutyrate aminotransferase)
- CEACAM5 (CEA cell adhesion molecule 5)
- SAMD4A (sterile alpha motif domain containing 4A)
- CDH1 (cadherin 1)
- PCMTD2 (protein-L-isoaspartate (D-aspartate) O-methyltransferase domain containing 2)
- WWTR1 (WW domain containing transcription regulator 1)
- CYP4B1 (cytochrome P450 family 4 subfamily B member 1)
- SPINK1 (serine peptidase inhibitor Kazal type 1)
- SFN (stratifin)
- TNFRSF21 (TNF receptor superfamily member 21)
- DCN (decorin)
- KRT23 (keratin 23)
- PLK2 (polo like kinase 2)
- MIR22HG (MIR22 host gene)
- SYNM (synemin)
- LMNA (lamin A/C)
- SMAD3 (SMAD family member 3)
- RGS5 (regulator of G protein signaling 5)
- TCEAL4 (transcription elongation factor A like 4)

Decreased expression (26):
1060P11.3, AK4, CDK1, CDKN2C, CKB, EFHD1, ENO1, ENO2, FRZB, GAL, ID3, KIF20A, MAPKAPK5, P4HA1, PELI1, PGAM1, PGK1, PLK1, PROM1, PTMA, RAB5C, RFC5, SPP1, SRSF7, TCIM,
TNFRSF11B
